Gene list: Naproxen_HepG2/C3A
Species: Homo sapiens
Database: Harmonizome dataset Tahoe Therapeutics Tahoe 100M Perturbation Atlas
Description: Naproxen perturbation in HepG2/C3A cell line (Tahoe Therapeutics)
Set type: drug perturbation
Association: gene-drug perturbation associations by differential expression of gene following drug perturbation
Measurement: gene expression by RNA-seq

Increased expression (100):
SERPINE1, HSP90AB1, SERPINA3, C3, FNDC3B, ENO1, UBC, PCBP2, EEF2, PABPC1, NPM1, RPS27A, SPTBN1, EML4, GOLGA4, EEF1A1, RPS6, HNRNPA1, A2M, EIF3A, DSPP, MYH9, SRRM1, RPL3, VPS54,
GPAM, AFDN, SESTD1, VEGFA, MAP4K4, APOB, IGF2BP2, APLP2, LRRC1, BRD4, CTNNA1, APOA2, DNAJC5, PRRC2C, SERPINA1, TRIM26, SET, KTN1, TOP1, TNS1, EPB41L2, ELL2, PAPOLA, RPS6KA3, TPM3,
YAP1, PTPN12, PTBP3, NCOR2, ATP1A4, PPP6R3, CCNL1, APOE, MLLT10, DDIT4, HDGF, CFB, PSME4, HSP90AA1, RPL4, FHIP1A, TNFAIP3, ANKRD17, KDM7A, XPO1, VIM, AKAP9, TNIP1, WDFY2, PTMA,
ADAM17, PDE4D, ADAM9, DYRK1A, MBNL1, SCAF11, RAB6A, PKM, RPS2, UBA6, ID2, THOC2, MKI67, ABCD3, HIF1A, GIGYF2, TM4SF1, PGAM4, PAN3, SRSF4, HSPD1, MBNL2, POTEF, SLC11A2, PDIA6

Decreased expression (100):
- MT2A (metallothionein 2A)
- IGF2 (insulin like growth factor 2)
- PLCB1 (phospholipase C beta 1)
- TPT1 (tumor protein, translationally-controlled 1)
- IGFBP1 (insulin like growth factor binding protein 1)
- RPS24 (ribosomal protein S24)
- GPC3 (glypican 3)
- ITGA2 (integrin subunit alpha 2)
- TIMP1 (TIMP metallopeptidase inhibitor 1)
- RPLP1 (ribosomal protein lateral stalk subunit P1)
- RPL11 (ribosomal protein L11)
- FN1 (fibronectin 1)
- RPL35A (ribosomal protein L35a)
- GPC6 (glypican 6)
- GBE1 (1,4-alpha-glucan branching enzyme 1)
- PLOD2 (procollagen-lysine,2-oxoglutarate 5-dioxygenase 2)
- TNFSF14 (TNF superfamily member 14)
- DHRS2 (dehydrogenase/reductase 2)
- ATXN1 (ataxin 1)
- EHBP1 (EH domain binding protein 1)
- EXT1 (exostosin glycosyltransferase 1)
- SVIL (supervillin)
- RERE (arginine-glutamic acid dipeptide repeats)
- ITGB1 (integrin subunit beta 1)
- RPL38 (ribosomal protein L38)
- RPLP0 (ribosomal protein lateral stalk subunit P0)
- ZBTB20 (zinc finger and BTB domain containing 20)
- PEG3 (paternally expressed 3)
- INTS6 (integrator complex subunit 6)
- FTL (ferritin light chain)
- MALRD1 (MAM and LDL receptor class A domain containing 1)
- MAML2 (mastermind like transcriptional coactivator 2)
- FAM107B (family with sequence similarity 107 member B)
- HSP90B1 (heat shock protein 90 beta family member 1)
- NPAS2 (neuronal PAS domain protein 2)
- RPS8 (ribosomal protein S8)
- HSPA5 (heat shock protein family A (Hsp70) member 5)
- RPS21 (ribosomal protein S21)
- GAPDH (glyceraldehyde-3-phosphate dehydrogenase)
- TFRC (transferrin receptor)
- EIF4G3 (eukaryotic translation initiation factor 4 gamma 3)
- FOXP1 (forkhead box P1)
- RPL26 (ribosomal protein L26)
- CANX (calnexin)
- ACTG1 (actin gamma 1)
- RPL31 (ribosomal protein L31)
- PHF3 (PHD finger protein 3)
- RPL37 (ribosomal protein L37)
- CTSB (cathepsin B)
- IRF2BP2 (interferon regulatory factor 2 binding protein 2)
- KLF6 (KLF transcription factor 6)
- PNRC1 (proline rich nuclear receptor coactivator 1)
- AGO2 (argonaute RISC catalytic component 2)
- LOC112694756 (uncharaterized LOC112694756)
- IER3 (immediate early response 3)
- ANKRD1 (ankyrin repeat domain 1)
- ERN1 (endoplasmic reticulum to nucleus signaling 1)
- RPS20 (ribosomal protein S20)
- EIF1 (eukaryotic translation initiation factor 1)
- KIF21A (kinesin family member 21A)
- RPS13 (ribosomal protein S13)
- SCD (stearoyl-CoA desaturase)
- RPLP2 (ribosomal protein lateral stalk subunit P2)
- RPS10 (ribosomal protein S10)
- PTPRK (protein tyrosine phosphatase receptor type K)
- ERO1A (endoplasmic reticulum oxidoreductase 1 alpha)
- RPL32 (ribosomal protein L32)
- RPL34 (ribosomal protein L34)
- HNRNPH1 (heterogeneous nuclear ribonucleoprotein H1)
- RPL19 (ribosomal protein L19)
- ASPH (aspartate beta-hydroxylase)
- MAGI2 (membrane associated guanylate kinase, WW and PDZ domain containing 2)
- LPP (LIM domain containing preferred translocation partner in lipoma)
- LCN2 (lipocalin 2)
- CP (ceruloplasmin)
- LRMDA (leucine rich melanocyte differentiation associated)
- CHST15 (carbohydrate sulfotransferase 15)
- RAD51B (RAD51 paralog B)
- RPL37A (ribosomal protein L37a)
- GK (glycerol kinase)
- ID1 (inhibitor of DNA binding 1)
- ALDH1A2 (aldehyde dehydrogenase 1 family member A2)
- RPS23 (ribosomal protein S23)
- FARP1 (FERM, ARH/RhoGEF and pleckstrin domain protein 1)
- SLC16A3 (solute carrier family 16 member 3)
- HPCAL1 (hippocalcin like 1)
- GNAS (GNAS complex locus)
- SMAD3 (SMAD family member 3)
- RPS14 (ribosomal protein S14)
- MYO1D (myosin ID)
- ZHX2 (zinc fingers and homeoboxes 2)
- CCL20 (C-C motif chemokine ligand 20)
- DDX5 (DEAD-box helicase 5)
- TAS2R14 (taste 2 receptor member 14)
- PLXDC2 (plexin domain containing 2)
- RPS19 (ribosomal protein S19)
- IGF1R (insulin like growth factor 1 receptor)
- PDLIM5 (PDZ and LIM domain 5)
- RPL27 (ribosomal protein L27)
- SLC9A1 (solute carrier family 9 member A1)
